Gene list: CPC019 MCF7 6H-BRD-K67090983-10.0
Species: Homo sapiens
Database: Enrichr library LINCS L1000 Chem Pert
Set type: genes differentially expressed after treatment with a drug or compound
Resource: https://clue.io/

Up-regulated or higher (70):
- ABCC6 (ATP binding cassette subfamily C member 6)
- ADA (adenosine deaminase)
- ADH5 (alcohol dehydrogenase 5 (class III), chi polypeptide)
- ADRA1A (adrenoceptor alpha 1A)
- ADRB3 (adrenoceptor beta 3)
- ADSL (adenylosuccinate lyase)
- AFF3 (ALF transcription elongation factor 3)
- AHCYL2 (adenosylhomocysteinase like 2)
- AIMP2 (aminoacyl tRNA synthetase complex interacting multifunctional protein 2)
- ALDH3B1 (aldehyde dehydrogenase 3 family member B1)
- APOE (apolipoprotein E)
- ARFRP1 (ARF related protein 1)
- ARL4C (ARF like GTPase 4C)
- ATP6V0E1 (ATPase H+ transporting V0 subunit e1)
- ATXN10 (ataxin 10)
- BCR (BCR activator of RhoGEF and GTPase)
- CACYBP (calcyclin binding protein)
- CALCRL (calcitonin receptor like receptor)
- CALY (calcyon neuron specific vesicular protein)
- CARMIL1 (capping protein regulator and myosin 1 linker 1)
- CCL2 (C-C motif chemokine ligand 2)
- CD68 (CD68 molecule)
- CEP135 (centrosomal protein 135)
- CGREF1 (cell growth regulator with EF-hand domain 1)
- CHMP4A (charged multivesicular body protein 4A)
- CHN1 (chimerin 1)
- CLCNKB (chloride voltage-gated channel Kb)
- CLDN7 (claudin 7)
- CMAS (cytidine monophosphate N-acetylneuraminic acid synthetase)
- COLGALT2 (collagen beta(1-O)galactosyltransferase 2)
- DENR (density regulated re-initiation and release factor)
- DSP (desmoplakin)
- DYNC1LI2 (dynein cytoplasmic 1 light intermediate chain 2)
- FGF14 (fibroblast growth factor 14)
- FKBP1A (FKBP prolyl isomerase 1A)
- GAPDH (glyceraldehyde-3-phosphate dehydrogenase)
- GATA3 (GATA binding protein 3)
- GNL3L (G protein nucleolar 3 like)
- GRK6 (G protein-coupled receptor kinase 6)
- GYS1 (glycogen synthase 1)
- HSD17B11 (hydroxysteroid 17-beta dehydrogenase 11)
- HSPB1 (heat shock protein family B (small) member 1)
- IGHM (immunoglobulin heavy constant mu)
- IL1A (interleukin 1 alpha)
- ILK (integrin linked kinase)
- IMPG1 (interphotoreceptor matrix proteoglycan 1)
- ITGB4 (integrin subunit beta 4)
- KAZN (kazrin, periplakin interacting protein)
- KLHL26 (kelch like family member 26)
- KNG1 (kininogen 1)
- LAMB4 (laminin subunit beta 4)
- LCN2 (lipocalin 2)
- LHX1 (LIM homeobox 1)
- MAGEB2 (MAGE family member B2)
- MAP4K4 (mitogen-activated protein kinase kinase kinase kinase 4)
- MBNL1 (muscleblind like splicing regulator 1)
- NALF2 (NALCN channel auxiliary factor 2)
- NR3C1 (nuclear receptor subfamily 3 group C member 1)
- OPRM1 (opioid receptor mu 1)
- PPIG (peptidylprolyl isomerase G)
- PRKCI (protein kinase C iota)
- PSMB10 (proteasome 20S subunit beta 10)
- PTK2B (protein tyrosine kinase 2 beta)
- SLC26A1 (solute carrier family 26 member 1)
- SYNE2 (spectrin repeat containing nuclear envelope protein 2)
- TMT1A (thiol methyltransferase 1A)
- ZMYM6 (zinc finger MYM-type containing 6)
- ZWILCH (zwilch kinetochore protein)
- ZWINT (ZW10 interacting kinetochore protein)
- ZXDC (ZXD family zinc finger C)

Down-regulated or lower (63):
PLXNA1 ADAMTS8 ZNF93 ANKRD10 HUS1 ZYX RAI14 ZPBP LOC100508797 ASGR2 ARSD ZNRF4 ANO10 COPS8 CASP10 ITGA2B CTBP2 ZP2 KCNJ12 GOLGB1 DDAH1 NPAT HTR2C BRCA2 ZNHIT2
ZNF79 ZNHIT1 ATP2B2 ZNF783 NOX4 CLEC2B UBR7 CALU ZNF839 LPGAT1 ITCH TRAPPC3 RAB3GAP2 CLEC1B ZNF84 NPY EIF4B ARPP19 RACGAP1 CCNC L1CAM ALDOA CXCR5 BHMT2 IDE
ALDH9A1 ZSCAN12 DYNLT1 DNTTIP2 CHML C6orf62 ITGB2 AMPD2 ZRSR2 LPAL2 PRLH APOC4 AAK1
